Gene list: Eomes KO mouse GSE43387 sample 2147
Species: Mus musculus
Database: Enrichr library Gene Perturbations from GEO
Study: GSE43387
Set type: genes differentially expressed after knockdown, knockout, mutation or overexpression of the named gene
Resource: http://www.ncbi.nlm.nih.gov/geo/

Up-regulated or higher (311):
1700025G04Rik, 4930567H17Rik, 7120432I05Rik, 9430053O09Rik, Dcc, Acer3, Ackr1, Acnat2, Acot9, Acvr1c, Adam12, Adamts1, Adamtsl3, Adcyap1, Adgrv1, Adipoq, AF357355, Afp, Ahcyl2, Ak4, Akap6, Aknad1, Alb, Aldh1a2, Alkal1,
Angpt1, Ankrd34c, Aox4, Arhgdig, Armh4, Asic1, Atp2b3, BC061237, Bcan, Bhlhe22, Bicd1, Cacna1b, Cacna1c, Cacna2d1, Cacna2d3, Cadm3, Calml3, Calr4, Capn11, Capns2, Cbln2, Ccdc80, Cckar, Ccl19, Cdh23,
Cdhr1, Cfh, Chodl, Chrm3, Chrna3, Chrna5, Chrna7, Chrnb4, Clu, Cmbl, Cntn1, Cntnap5a, Cntnap5b, Cpne4, Crabp1, Crabp2, Crim1, Cripto, Crxos, Crym, Csmd1, Csrp1, Cxxc5, Dach1, Ddx3y,
Dgkb, Dnajc15, Dtna, Dusp26, Dusp4, Duxf4, E330013P04Rik, Ear1, Ebf1, Ebf2, Edil3, Efr3b, Eif2s3y, Elapor2, Eml5, Endod1, Epha6, Esrrg, Fam114a2, Flrt3, Fstl5, Fut9, Gabra2, Gabra4, Gabrb1,
Gadd45a, Gadd45g, Galnt14, Galnt18, Galntl6, Gdpd5, Glra2, Gm10398, Gm10484, Gm10509, Gm10861, Gm11437, Gm20815, Gm20852, Gm20854, Gm20865, Gm20917, Gng8, Gpd1, Gria4, Grik2, Grin2d, Gsap, Gstm2, Gtf3c2,
H2-M5, Hbq1a, Hcn1, Hdac9, Hey2, Hoxb8, Hpx, Hspa4l, Htr3a, Htra1, Ifi203, Ifnab, Ift70b, Igsf21, Igsf8, Impact, Inka2, Insm1, Iqcg, Iqcj, Isx, Kcnb2, Kcnd2, Kcnh7, Kcnj8,
Kctd16, Kctd4, Kdm5d, Klf7, Klk1b7-ps, Lbr, Leng1, Lhx9, Lima1, Lmcd1, Lmo2, LOC435333, Lonrf1, Lrmda, Lrrc38, Lrrc9, Lurap1l, Mab21l1, Maml3, Map3k13, Map6, Map7d2, Ebf3, Marchf1, Mast1,
Meg3, Met, Mfap4, Mfge8, Mical2, Mims2, Mir136, Mir218-1, Mir350, Mir377, Mir379, Mir381, Mir410, Mir421, Mir490, Mir495, Mir568, Mir680-1, Mmd2, Mr1, Mrgpra9, Myl1, Myo6, Nap1l2, Ncam2,
Nefl, Nefm, Nek11, Nek6, Nhlh1, Nhlh2, Nkain2, Nol4, Npy1r, Nr0b1, Nr4a3, Nrip3, Nrp1, Nrp2, Nrxn1, Nxph4, Nyap2, Oas1d, Olig3, Onecut2, Or10ad1c, Or51ah3, Or52ab2, Or55b4, Or5k16,
Or5w12, Or6c66, Or8c10, Otud7a, Pak3, Pard3, Pate6, Pcdh15, Pde1a, Pde1c, Pde7b, Pdzrn3, Peg10, Plk3, Plppr1, Plxnb2, Plxnc1, Pnma8b, Rbp4, Pon3, Prag1, Prelp, Prl, Prl2c5, Prox1,
Prune2, Ranbp3l, Rgmb, Rgs7bp, Rgs8, Rian, Rnasel, Ror1, Rspo2, Scn2a, Serpina6, Sgcd, Slc1a1, Slc1a2, Slc26a7, Slc41a2, Slc4a10, Slc6a13, Slfn5, Slit2, Snap91, Snhg11, Snora19, Snord1b, Sphkap,
Sptssb, Ssty2, Ssxb10, St18, St6galnac5, Stac2, Stmn2, Stxbp5l, Sv2b, Synpr, Tacr3, Tcfl5, Th, Thrb, Thsd7a, Tle1, Tll1, Tnc, Ttc39c, Ttr, Ubd, Unc5c, Uncx, Uty, Vat1,
Vav2, Vav3, Vcam1, Vmn2r13, Zbtb20, Zfp521, Zfp760, Zfp804b, Zfp9, Zfpm2, Zic1

Down-regulated or lower (289):
Cck, Kif26b, Apcdd1, Penk, Lypd6, Itgb3bp, Gm11517, Tmem177, Hbb-y, Ttc7, Or11h4, Plk2, Clmp, Apoc4, Cdk6, Cxcl14, Pbx3, Krtap31-1, Lratd1, Hs6st2, Msl3l2, Akr1c13, Epha3, Pcdhb5, Pcdhb12,
Or10ak9, H2ac4, Svs3b, Triml2, Dusp14, Perp, Dpy19l1, Cntn2, Acta2, Or5k1b, Sorbs2, D030025P21Rik, Or5aq6, Sh3bgrl2, Serpinb3b, Pcdh9, Amot, Proz, Serpinb1a, Cldn34c1, Cacna1h, Frem2, Or6z5, Klk1b1, Trpc3,
Dmrta1, Zfp975, Rspo3, Pcdhb7, Ppp2r1b, Gpr176, 9630028B13Rik, Sp6, Ttc28, Nav2, Gm9908, Twist1, Panx3, Prex1, E130006D01Rik, Gsdmcl-ps, Vpreb1a, Slc17a7, Cxcl12, Xist, Emx1, Igkv5-43, Hmga2, Dsc3, Krtdap,
Satb2, Slc30a10, Kcng1, Gria3, Enc1, Unc5d, Ppif, Fgf18, Bcl11b, Mc4r, Or4f14d, Pcdh20, Erdr1x, Zfp85, Hamp, Ppil6, Kcnc2, Cdh8, Mir701, Trim9, Rab33a, Slc14a1, Or13c7d, Galnt17, Mir34a,
Tas2r136, Mn1, Bcl6, Krt5, Actc1, Or1e30, Them5, Ndst3, Or2y12, Dlx1as, Fut4, Kit, Slc44a5, Cnnm1, Rapgefl1, Cdc42ep3, Cabp1, Rpn2, Lrrtm3, Epha7, Vmn2r9, Cyp2a22, Sstr2, Sntn, BC089491,
BC107364, Chl1, Lrrtm4, 1700020L13Rik, Ppp2r2b, Asb18, Ndrg1, Sox5, Or5d38, Mir708, Lrrc7, Sesn1, Ccdc182, Frrs1l, Cblb, Wnt7b, Ntm, Atp5me, Mef2c, H2-M10.3, Sp140, Tmem50b, Angptl1, Grin2b, Clec5a,
Bend5, Tenm4, Rbm24, Tmtc1, Plxna4, 1700011L22Rik, Or52d1, Rab3c, Apol10a, Grik3, A130014H13Rik, Syt6, Gsdmc2, Or5h25, Robo2, Cemip, Zfp663, Glt28d2, Necab3, Gm10759, Vmn1r195, Lrrn3, Ptpn4, Fat3, Tmem207,
Or8k39, Krt14, Adamts17, Gm5941, Nfe2l3, Ldb2, Syt1, Kcnh5, Bend6, Dlx2, Plekhf2, Hhip, Tmem108, Rbfox1, Pcdhb10, Neb, AI504432, Krt1, Hoxd8, F730043M19Rik, Hpca, Cdh13, Map2k6, Camk4, Tbr1,
Disp3, Gnal, Pcdhb3, Xlr3b, Smarcd3, Gm9785, Sst, Ibsp, Or8j3, Cap2, Or10d4, Cyp4a31, Slc15a2, Cyria, Serpina11, Kcnq3, 6030498E09Rik, Ccdc54, Tox, Hsd3b6, Oas1c, Pde4b, Sik2, Rpp25, Serpinb5,
Nms, Adamts3, Lipo1, Dlx5, 6530402F18Rik, Kcnn2, Apol7c, Dcpp2, AY512949, Gad2, Mpped1, Lpl, Nos1, Camk1g, Gm9911, Il22b, Erbb4, Drd5, Vmn2r93, BC016579, Ccl3, Or10a3m, Pcdhb9, Icos, Gas7,
Dlx1, Mir669c, Stxbp2, Sorl1, Mmp17, Mgll, Mgat5b, Igsf10, Camkv, Mir137, Shb, Ceacam1, Nxph1, Krt10, Or2f2, Scg2, Eomes, Pou3f2, Cwc22, Kcna1, Nsg2, Zeb2os, Hs3st1, Osbpl6, Or7e166,
Fhod3, Fbxl8, Etv1, Aspn, Rgs6, Itprid1, Gm5150, Gpr171, 1700048O20Rik, Dsg1a, Or4k2, Mmp16, Ptprd, Ifngr2
